Organism: Homo sapiens
Source: Enrichr library LINCS L1000 Chem Pert
Set type: genes differentially expressed after treatment with a drug or compound
Resource: https://clue.io/

Up-regulated or higher (78):
RAB11FIP2 ARHGAP35 CHN1 CRB1 HIF3A TMF1 ACOT9 JMJD6 LMF2 DDB2 CCT8L2 MYLK CCN2 DKK3 COL18A1 GRIN1 MAPKBP1 GOLGA2 MVP C6orf62 IQCH AVIL CCNL2 HS3ST1 CLPP
DCAF8 PPID NTRK2 DLG4 CYP4F11 CIB2 DCAF11 AKR1C1 BNIP3L APOL1 DUSP7 FAM234B CD55 ATG3 ZNF148 SHTN1 WT1 CCZ1 CLN8 TNPO2 CDK16 DNAH3 FMO2 RSU1 AK2
CLN5 PGGHG CDKN1B PGM1 FAM53B ERG MARCKS TEX15 PTPN13 H2AC11 MAP7D3 FPGS HEATR1 ATG12 KIF20A CCR1 RPS16 OTUB1 NR2C2 DUSP6 DHRS9 DHX9 CDYL EDRF1 DENND2D
DOCK9 PYCR1 IL13RA1

Down-regulated or lower (102):
- ABCC5 (ATP binding cassette subfamily C member 5)
- ABHD2 (abhydrolase domain containing 2, acylglycerol lipase)
- ADGRE5 (adhesion G protein-coupled receptor E5)
- AKAP13 (A-kinase anchoring protein 13)
- ANKRA2 (ankyrin repeat family A member 2)
- ANKRD36BP2 (ankyrin repeat domain 36B pseudogene 2)
- AQP7 (aquaporin 7)
- ARHGDIA (Rho GDP dissociation inhibitor alpha)
- ATG9A (autophagy related 9A)
- ATP2B1 (ATPase plasma membrane Ca2+ transporting 1)
- BAD (BCL2 associated agonist of cell death)
- BCKDHB (branched chain keto acid dehydrogenase E1 subunit beta)
- BECN1 (beclin 1)
- BTF3P11 (basic transcription factor 3 pseudogene 11)
- C2 (complement C2)
- CACNG4 (calcium voltage-gated channel auxiliary subunit gamma 4)
- CALHM2 (calcium homeostasis modulator family member 2)
- CAPRIN1 (cell cycle associated protein 1)
- CAPZB (capping actin protein of muscle Z-line subunit beta)
- CAST (calpastatin)
- CBL (Cbl proto-oncogene)
- CD80 (CD80 molecule)
- CDC16 (cell division cycle 16)
- CDC42EP4 (CDC42 effector protein 4)
- CEBPZ (CCAAT enhancer binding protein zeta)
- CFAP410 (cilia and flagella associated protein 410)
- CHP2 (calcineurin like EF-hand protein 2)
- CLEC1B (C-type lectin domain family 1 member B)
- CMPK1 (cytidine/uridine monophosphate kinase 1)
- CNOT6 (CCR4-NOT transcription complex subunit 6)
- COL4A3 (collagen type IV alpha 3 chain)
- COMMD8 (COMM domain containing 8)
- CPNE3 (copine 3)
- CRIPT (CXXC repeat containing interactor of PDZ3 domain)
- CRK (CRK proto-oncogene, adaptor protein)
- CTNND1 (catenin delta 1)
- CUL4B (cullin 4B)
- DDO (D-aspartate oxidase)
- DLX5 (distal-less homeobox 5)
- DNMT1 (DNA methyltransferase 1)
- DOK4 (docking protein 4)
- DTL (denticleless E3 ubiquitin protein ligase adapter)
- DUSP4 (dual specificity phosphatase 4)
- EAF2 (ELL associated factor 2)
- ENOPH1 (enolase-phosphatase 1)
- ENPP1 (ectonucleotide pyrophosphatase/phosphodiesterase 1)
- ERBB2 (erb-b2 receptor tyrosine kinase 2)
- ETF1 (eukaryotic translation termination factor 1)
- FAM50A (family with sequence similarity 50 member A)
- FBXO11 (F-box protein 11)
- FERMT2 (FERM domain containing kindlin 2)
- FOXC2 (forkhead box C2)
- FOXM1 (forkhead box M1)
- GATA1 (GATA binding protein 1)
- GDPD5 (glycerophosphodiester phosphodiesterase domain containing 5)
- GMNN (geminin DNA replication inhibitor)
- GRIN1 (glutamate ionotropic receptor NMDA type subunit 1)
- GRK3 (G protein-coupled receptor kinase 3)
- GTF3C1 (general transcription factor IIIC subunit 1)
- HAVCR1 (hepatitis A virus cellular receptor 1)
- HOXB8 (homeobox B8)
- ID2 (inhibitor of DNA binding 2)
- IGHM (immunoglobulin heavy constant mu)
- IL21R (interleukin 21 receptor)
- IL22RA1 (interleukin 22 receptor subunit alpha 1)
- IL6ST (interleukin 6 cytokine family signal transducer)
- INPP1 (inositol polyphosphate-1-phosphatase)
- INTS3 (integrator complex subunit 3)
- JADE2 (jade family PHD finger 2)
- KCNK5 (potassium two pore domain channel subfamily K member 5)
- KDELR2 (KDEL endoplasmic reticulum protein retention receptor 2)
- KLHL21 (kelch like family member 21)
- KLHL26 (kelch like family member 26)
- LAMP5 (lysosome associated membrane protein 5)
- LMX1B (LIM homeobox transcription factor 1 beta)
- MMP2 (matrix metallopeptidase 2)
- MRNIP (MRN complex interacting protein)
- NDUFAF5 (NADH:ubiquinone oxidoreductase complex assembly factor 5)
- NIPSNAP1 (nipsnap homolog 1)
- NOP14-AS1 (NOP14 antisense RNA 1)
- NUDT21 (nudix hydrolase 21)
- P4HA2 (prolyl 4-hydroxylase subunit alpha 2)
- PCLAF (PCNA clamp associated factor)
- RASGRP2 (RAS guanyl releasing protein 2)
- RNMT (RNA guanine-7 methyltransferase)
- SFRP1 (secreted frizzled related protein 1)
- SGF29 (SAGA complex associated factor 29)
- SLC25A13 (solute carrier family 25 member 13)
- SPDL1 (spindle apparatus coiled-coil protein 1)
- SYNRG (synergin gamma)
- TATDN2 (TatD DNase domain containing 2)
- TBC1D1 (TBC1 domain family member 1)
- TBPL1 (TATA-box binding protein like 1)
- TJAP1 (tight junction associated protein 1)
- TLE1 (TLE family member 1, transcriptional corepressor)
- TRPM3 (transient receptor potential cation channel subfamily M member 3)
- TXNRD1 (thioredoxin reductase 1)
- UBR7 (ubiquitin protein ligase E3 component n-recognin 7)
- WASF3 (WASP family member 3)
- WASHC3 (WASH complex subunit 3)
- YRDC (yrdC N6-threonylcarbamoyltransferase domain containing)
- ZKSCAN5 (zinc finger with KRAB and SCAN domains 5)

Set: CPC006 T3M10 6H-m-3m3fbs-80.0
